Organism: Homo sapiens
Source: CM4AI KOLF21J CRISPRi Gene Perturbation Atlas, Harmonizome

Up-regulated genes (265):
ABCB11, ABRA, ACE2, ACOT1, ACSM1, ADAMTS8, ADAT3, ALDOB, AOC1, APOL6, AREL1, ARHGAP40, ARHGAP44, ARMH2, ASAH2, ASMT, ASPSCR1, BDKRB2, BHLHA9, BTLA, C10orf105, C15orf62, C3orf22, C8G, CAPN14,
CASR, CATIP, CAVIN2, CCDC17, CCDC61, CD48, CDC25A, CDH17, CDK5, CDNF, CDSN, CEACAM21, CEP295NL, CFAP107, CFAP47, CHMP7, CHRNA10, CHRNA6, CIMIP2A, CKMT1B, CLCNKB, CLDN14, CLDN16, CLDN9, CLN6,
CLRN2, CNDP1, CNIH3, CNTN6, COG6, COL6A2, COPS6, CPA6, CR1, CSMD3, CTR9, CYLC1, CYP2C19, CYP4B1, DCDC2B, DESI1, DMAC1, DMRTB1, DNAJC30, DNAJC5G, DOCK6, DRC1, DSC1, EDA2R, EDN1,
EEF1AKMT4, EN1, ERAP2, EZH2, FAM209B, FAM89A, FANCD2, FANCM, FDXR, FOLR3, FOXA2, FOXP3, FRS3, GBP3, GCSAM, GMNC, GNG8, GPC3, GPR17, GPR55, GPRASP3, GRIP2, GSC2, GSDMC, GSG1,
H1-6, H2BC15, H4C3, HAMP, HBG1, HLA-F, HLA-G, HMGB4, HPR, HSF4, HTR3E, IBSP, IFITM10, IL17REL, IL1R2, IL31RA, INHA, IRAK2, ITGAM, ITGB7, JCHAIN, KAZN, KCNA7, KCNH5, KHDC3L,
KLK15, KY, LCN15, LGALS12, LGALS3, LHFPL6, LMOD3, LRIT3, LY6G6F, LY6K, LYL1, MAEL, MAGIX, MAPK8, MEPE, MFAP5, MGARP, MIF4GD, MINAR2, MLIP, MLLT1, MPIG6B, MPO, MRPS2, MSMP,
MSX1, MUSK, MYBPC1, MYH13, MYH15, MYL7, NACC2, NAPSA, NFAM1, NIPAL4, NKX2-4, NOD2, NOG, NOTCH2NLB, NOXO1, NPFFR1, NRROS, NRSN2, NUCB2, NUDT18, NUPR1, NXPE1, NYX, ODAD1, OR13A1,
OR2L2, OR56A4, P2RY1, PAX2, PBK, PDSS2, PGAM1, PIM1, PIWIL3, PLEK, PLG, PLPP4, POTEI, PPP1R16A, PROZ, PRR4, PRRG4, PTCRA, PTH1R, RABL2B, RBP7, REP15, RFK, RGPD5, RGS10,
RHO, RHOXF2, RMND5B, RNF187, RPL4, RPS12, RSPO3, SCARA5, SCGB1A1, SDR16C5, SDR9C7, SEC22C, SERINC3, SERINC5, SERPINB3, SETSIP, SGPP1, SIRAL2, SIX6, SKOR2, SLC17A6, SLC22A9, SLC26A3, SLC51B, SLC52A1,
SLC6A13, SMIM43, SMIM45, SMU1, SNN, SPDYE8, SPINK14, SPMIP9, STAB1, STMN4, STX11, SYNJ2, TAS2R1, TAS2R43, TDRD10, TECR, TEX46, TEX48, TFG, TFPI, TGM1, TGM4, TLE6, TM4SF20, TMEM182,
TMEM52, TMPRSS12, TMPRSS6, TNFRSF18, TNFSF15, TPPP2, TRABD, TRAPPC2, VENTX, VIM, WEE2, ZCCHC9, ZNF106, ZNF396, ZNF593OS

Silenced gene: OSBPL1A
